Essential genes in a YPS606 Saccharomyces cerevisiae strain in YPS606
Saccharomyces cerevisiae, BioGRID ORCS

sgRNAs were designed using the Saccharomyces_cerevisiae_S288c reference genome but experiments were performed in strains of interest in order to compare essentiality across strains.|Experiment performed in YPS606 strain

Cells: YPS606 (Saccharomyces cerevisiae)
Setup: Timecourse, 5 Days
Phenotype: cell proliferation
Library: S. cerevisiae CRISPRn library (Liu, 2022) (CRISPRn, knockout, Cas9)
Format: Pool, negative selection
Genes scored: 5630
Analysis: MaGeCK
Hit criterion: Score.1 (MaGeCK Score) < 0.1 AND Score.3 (FDR) < 0.05
Study: Wang Y (2022), PMID 35482054

Hits (1497):
ESS1, DIB1, SMX3, RSM19, SEC24, FIP1, KRE1, PCM1, MGE1, GON7, MIR1, OPI3, GCD2, CYS3, CDC3, CCR4, MED7, COX19, RFC3, NOP1, ERG20, SAP155, MRPS12, HAP3, SIC1,
ILV1, PMI40, NUD1, YDL022C-A, SDH4, ADK1, SPC25, HOM3, SNF5, PET122, PET8, YNR071C, NOG1, BCS1, SAH1, CEM1, RSM26, GUA1, GPI19, LYS4, RAM2, RPL19A, CUP2, YHR020W, PET494,
SES1, EHD3, CYC3, ATE1, MRS6, KRS1, HRT1, IPP1, QRI1, TPD3, KRE9, OST4, SCO1, UTP7, YDR524C-B, RPS19B, STM1, WRS1, RPB11, ERG2, SAM35, YPT1, MRPL4, RTC6, ARO2,
RPL32, CSG2, EOS1, NRD1, ATP15, GLE1, NUP57, CYT1, PDI1, RPS14A, CCT6, SDH5, SQT1, NPA3, QCR8, LYS1, CDC26, AUR1, ICE2, RHO3, SEC62, VAC17, PUB1, RAD6, TIM9,
CDC13, FMT1, MRPL19, GLY1, UTP18, SPC72, HTZ1, ERB1, SAS10, SSS1, CNM67, VPH1, IMG1, PMT1, TAF9, PRP43, RPL39, FMP25, SRV2, RPS28B, MRPL28, KAP95, MRPL51, CDC33, ARO1,
SOP4, PAB1, LST8, LAS21, CKS1, PAH1, GND1, ENT4, YHC1, RAT1, SAR1, GEP5, BCY1, MMP1, RNR4, DED1, COX20, URA1, SPC105, RPL6A, DFR1, NUT2, YRB2, LAT1, ACL4,
FOL2, LEU2, BXI1, VMA2, ERG10, BET1, CBF1, SWP1, TTI2, OXA1, DBP2, MRPL37, GPA1, NFS1, PRE9, MCM3, ARG4, RIB5, POL30, PRO3, PRY1, SOD1, CLC1, CDC19, ARP5,
SCC4, QRI5, RTG2, UBC9, IMP4, MET6, STT3, UTH1, PEP1, PRY2, NUP116, RFT1, RPN11, RIB3, TIF3, FUM1, ATP10, MIP1, SLA2, CCT5, YSF3, CLN3, PRP22, MRPL23, PCC1,
FPK1, PDA1, MSY1, AIM41, KRR1, MED8, SML1, RMP1, HCA4, SPC19, RDS3, LUC7, ATP1, ATP23, ROT1, GCV3, VMA4, STB5, VPS29, SMP3, PAU5, YAT1, NHP2, TSC10, TAF8,
GET2, ORC2, PUP2, NAR1, MRS2, RPS7A, FOL3, RPS22A, MTG2, ATP17, ALG13, NBL1, TRM112, ZWF1, ERO1, RPL15A, PAU17, PRE6, MST1, THS1, SPT20, SSL1, ERG27, CDS1, SEC13,
GCD14, GNA1, RPP1A, SGF29, FKS1, RPL2B, SOF1, HEM3, CWH41, YSC84, ATP2, PFY1, NUP49, MRPS5, NDD1, SDH3, DBP8, GPI13, NCE103, RPL23B, RPN10, ISC1, RTS1, GPD1, TKL1,
SYN8, ERV1, TFC3, RPS3, SLD7, FLO9, CCA1, BCD1, PRP46, BUR6, EBP2, ERG12, RPC37, SUP35, COX9, GCR1, CDC24, ZUO1, RPT2, HSK3, PET123, VMA3, RPL22A, TIM22, YER039C-A,
RLP24, ARP7, ILV5, RPL31A, YAH1, URA6, TPS2, NAM2, PTA1, BSC1, RPL18B, SNM1, YML6, COR1, RPO26, KGD4, DPM1, WWM1, CDC16, RAD54, MRP20, RSP5, HFI1, SOM1, HUA1,
ISN1, EMG1, NAB2, LYS2, CCT4, RPS11B, YER152C, RFC1, HSP60, RAD53, VTI1, RCF1, RPL16B, MIC10, CBP3, YRB1, VPS51, NOC4, RPL6B, SKP1, SMX2, OKP1, ARC15, CDC34, KAR1,
ISA1, UBP10, SEC63, VMA22, ARC18, RPS4A, RPL21A, ATP5, NBP1, PET117, FAP7, MRPL8, SDH1, SPT15, ATM1, RRP7, MET30, CKB2, ACS2, SUB2, POP1, PRE1, LCP5, FSF1, NOP6,
SUR1, USE1, SPT5, UMP1, TPS1, MLC1, PAP1, SLS1, RTG3, RPN3, FMN1, NPL4, RVB1, TGS1, CHS2, BUD23, SRO9, MMF1, USO1, COX4, RIB2, MEC1, PDS1, SEC11, GEM1,
SEC23, MRPL38, HSH155, RRP15, GPI8, CAB4, GOS1, PGC1, APC1, HAP2, FHL1, SCS7, MMM1, SCH9, GAL11, SPC42, YIF1, RPL19B, YOL159C-A, BSD2, MRPL13, SEC65, YNR064C, ANP1, PHA2,
NSR1, RIP1, CPR3, IMP21, RRP9, RFC5, MRX14, NIC96, GAL7, RIM1, TSR4, RRN10, TUB2, MHP1, CST6, RPL5, TDH2, HEM1, VAM7, DSN1, TSA1, SOD2, CDC25, SNU56, RET2,
TAF14, MDJ1, LSG1, RPS9B, RPT5, MSC1, RNR2, RSC8, GCD1, SFK1, INO4, BRR6, MRPL16, MRPL10, MIN9, SLT2, PRP6, SAC6, MRPL7, ARC40, RPP2B, MED11, PRP5, RPB8, ADO1,
RPS5, RPT6, SDH8, NAB3, TMA20, UTP14, ARC1, MIM2, NOP15, TEN1, RPL42A, PAM18, PRO2, MEO1, SRP21, URA8, PAU23, OST2, MRS1, SEC27, HER2, SIT4, MPS1, SSE1, DPS1,
PUP3, RNA1, COX14, BUD20, TOP2, NUS1, TRL1, SEC21, TFG2, VRP1, SEC9, PWP2, PRE8, RPL17A, SLM5, ASF2, TUB4, FRS2, NSE4, PGI1, URB2, IES6, MGM101, LEU1, RSM7,
GRC3, PET9, CGR1, SLM3, RHO5, RAP1, GAR1, CDC43, GLN1, TPM1, OAF1, TAD2, CDC10, TRZ1, RPL28, RPC25, TFG1, TRS20, MTR2, RAD52, RPG1, TIM54, IML2, NUP192, RIB1,
LAS1, LLP1, BET4, ADY2, SEC61, APC11, ZIM17, SNU114, DIA4, RPS20, DIM1, ASM4, DBP6, GSH1, EGT2, RPS31, EXO84, BRN1, TYS1, MOB2, ATG44, TOA1, UTP5, RPF2, CUB1,
TFC6, VPS33, PRY3, SCD5, MIA40, HTS1, ERV41, TCP1, RPL34B, GRS1, RUP1, TRM11, SMC2, SRM1, PRT1, CET1, TAF1, MET4, RRP6, RPL2A, NUP133, ANB1, TUP1, HTA2, YBL044W,
ESA1, VMA9, MTM1, MGM1, CDC48, GPI11, UTP11, RFA2, DPB2, TCM62, SRB4, UBA1, MRM1, RRP40, BUR2, PRE2, RSM25, ACL1, PSA1, URA2, TFA2, ARC35, PDX1, RPS12, GDH1,
RPC10, VAS1, YPK1, MRPL17, SRP14, NUP42, MSW1, YML131W, LEU5, COQ1, PCP1, MRPL33, YIP1, LSM7, SEN1, NPL3, CBK1, NUP159, HFA1, MSS51, NAF1, TIS11, MRP7, MRPL31, RPA190,
SPC29, COQ10, CCL1, AZR1, MIM1, TIM50, ISY1, EFB1, GLN4, DNA2, RTG1, SDH2, PRP4, KRE6, SLU7, SEC31, POP3, RVB2, PFS2, VMA13, ITR1, SEC22, GIP3, GAT1, PST2,
MAK5, GLE2, TOA2, RER2, TIF2, CCT2, ENO1, CAF16, UTP13, DEP1, RPL3, TOF1, ATP16, ATG5, MSK1, ISU1, ACT1, TOP1, MVD1, SSL2, RPE1, GSF2, LSM3, LCB1, KRI1,
CDC1, TMA23, YNL018C, IPA1, CDC6, MRPL49, DRS2, HTB1, CPP2, ELM1, YEH2, BBP1, PRP39, MSS11, MRX15, JAC1, UGO1, PRP11, SHM1, UTR5, RRG9, RPC82, RPL12B, RRP12, RPL21B,
BOL3, FMP49, ALG2, MCM1, CIA2, MIC27, KAE1, HRR25, RPR2, TIF35, PMA2, SIS1, MAK16, ULP2, ADE13, ZAP1, ARG1, THP1, LCD1, ATP3, VPS4, CDC23, FCY2, TIF4631, BRE5,
RRP17, RPT3, NAT1, SIR2, TFB5, VPS53, PXR1, COX5A, CNN1, VPS24, SUT2, RTP1, SEC20, GEF1, FEN2, SLC1, SPC110, YNR014W, CFT1, YEF3, AVT1, GDH3, DID4, ALG7, RBA50,
NSA2, EDC2, ACP1, UTP15, VMA5, YAK1, ERG13, SHP1, MRPL15, HMO1, EPL1, COQ6, VPS28, LEO1, CUS1, YIR018C-A, CAK1, NUP120, TEM1, REB1, RPS18A, PYC2, RRP43, MOB1, MPE1,
ALY2, SOH1, MRPL36, SKN7, RPL18A, MRP1, MRPL20, RLI1, RPS16B, HEM13, UGP1, TNA1, PDB1, PAF1, ARH1, DSS1, SUT1, NBP35, RAD5, COQ4, PKC1, MDM1, FUN30, RPS13, VPS34,
MCM4, CDC11, SPP382, SFP1, FLX1, RPC53, PZF1, RMD9, MRPL35, ZRT1, GEP4, YDL144C, SEC16, GEA2, GPI18, PRP21, ATG31, MEF1, SEC18, LIP2, MRPL40, POL1, RAS2, SRX1, NAG1,
TIM23, MRPL11, PRE4, TOP3, SRP72, QNS1, NIP1, SRC1, SWC5, SPT10, COG1, SGE1, PAN1, GSP1, HXK1, AIM3, MRPL3, NCB2, SPP381, DEF1, FYV7, ESP1, TAF12, RRP45, SNF12,
RPS26B, RIX7, RPL33A, TRR1, MTR4, SDS24, DAM1, RPC11, MAP1, TIM8, ERG7, CYC1, MYG1, PBN1, OTU1, GPA2, TAF10, RPS15, YLR162W, YBL028C, YNG2, COA3, EFM1, SUA7, NOP9,
SNX4, MTC3, SPC34, GWT1, CBF5, KGD2, SMM1, VMA16, RIB7, ERG9, NMD3, COX11, IFH1, GPM1, RPS8A, SNT1, TOM6, KTI11, RRT8, NCS6, NUF2, CYB2, GCY1, HAP1, UTR1,
DET1, HIT1, IPI3, TFC4, DAD4, HSP10, NDC80, CCS1, SYO1, HSP12, GCD11, UBP6, ABD1, MAS2, SWI3, INO80, ESF1, SLY1, TAF11, COQ5, CDC42, COX23, TIF5, RPS16A, MSH2,
PEP12, SYF1, SCM3, HEM14, ADH6, TMA108, AMD1, ERG8, GIS2, DRS1, VAN1, GPI2, HAP4, MRPL25, PHS1, QCR6, YIR016W, NEW1, SWD2, RAD27, FCP1, PIB2, CDH1, OCT1, RPC19,
MRP51, TAH1, SGD1, RPS23A, YIH1, ATP19, HEM15, CTK1, PIF1, DHR2, RPL23A, CMD1, TUB1, SLN1, UTP8, RPB2, PIC2, MET22, AME1, POP5, GDI1, OST5, TIM12, TAE1, PET112,
CRS5, PRS3, HIS2, VMA21, BET2, SNF7, KAR2, UTP10, HAM1, GAS1, NUP1, PGA2, NUP85, LIP5, MPS3, EMW1, BCL1, SGV1, CBF2, INN1, RPA43, IFM1, MIC12, SPT7, STR2,
YKR045C, FMP16, GPI17, MMT2, YLR278C, HXK2, RPP1, UBC13, LDB7, SRS2, UTP4, CDC9, GUT2, GIC2, PSE1, LOA1, SGT1, KGD1, RPN1, RRN3, ADE12, HEK2, PRS1, YJR079W, BDF1,
PHO85, KTI12, TRM2, BAT1, SSC1, GRX5, SKI6, GID8, VPS54, CDC60, OLE1, PPQ1, ACO2, SEC12, CSE1, RET3, RPL8A, PCA1, VMA11, RSC9, RGD2, BST1, ALG1, HSL1, RPN2,
RAD24, ATP11, RSA4, YFH1, GUD1, RPS2, ATG1, MRPL24, CTR86, UBC1, CCT8, ARA1, CHO1, HPT1, COQ11, HYM1, NCS2, NOC2, MTR3, YCS4, ARR3, GLC7, STU1, UBX5, PIN4,
FPS1, SMD1, TAF6, CHC1, BOL2, CLP1, POP8, HCH1, RRN5, RFX1, ATP7, WBP1, BEM1, ALK1, RML2, PIS1, CTF8, TIF6, HSP30, MCT1, DED81, IML3, GUT1, PCL6, HAS1,
YRB30, FZO1, DDL1, PTH2, LDB19, REG1, RPP0, AGP2, RRP42, EGD2, THO2, GET1, KHA1, ARR1, SCO2, CDC31, RPS26A, NUG1, AGP3, PHO80, ARG81, ZPR1, DAD1, DMO1, CDC7,
CBS2, TTI1, MCM6, YDL211C, TFB4, SSB1, GPI15, PRP38, RTC1, DPH2, EGO2, MED6, HSP42, SEN15, MOT2, TUF1, DDI1, KAP104, MEX67, ERG25, SNU71, FUN12, AIM46, PNT1, HHO1,
TLG1, PFK2, CSE2, SWF1, QCR7, HOG1, TFC8, BIR1, RCK1, ARP2, OAR1, MRPL9, RFA1, HHF1, PSF2, NOP58, CDC39, LEU3, TAH18, MAM3, ORT1, FRS1, MDH1, MDM12, ROX1,
SLM2, GAC1, NET1, YOR268C, COX7, PIM1, RSO55, UBP5, IES3, SEC2, DIP2, IDH1, PKR1, IRC25, MRP10, SPB4, CYC8, EFM6, NOP10, CAX4, CWC25, MRPL6, PEX4, BUD25, ILV3,
INP53, URA7, LYS9, MOT1, RGD1, BUD22, ARA2, ARG3, SMC3, STB1, UFD1, YKR041W, POP4, RDI1, TPO2, PTC1, IRR1, PMA1, RPS14B, CDC36, ROK1, MRH4, TLG2, LEE1, CAB5,
MCH5, PAT1, GTF1, MSR1, ABZ1, COP1, PDS5, QCR2, IGD1, FTR1, BUD16, SFT1, DAD3, ORM2, YMR206W, SOL1, RPS21B, ECM31, NUP170, RPS1B, FYV5, GAL1, ARR2, PSF3, CNB1,
YIL055C, MRF1, SDO1, DPI8, GPI14, IMO32, TAF7, PHB1, YJL043W, NAT3, YKL106C-A, FUR4, SNN1, GBP2, TOM20, ERP3, SNU23, HYP2, PRP45, YCL021W-A, NSP1, PDC5, EMC6, MAM1, POP2,
SSB2, TOR2, URA5, DSL1, TUM1, ISR1, YNL034W, IMG2, GCN5, NDJ1, RRP3, ECO1, ARO4, UME6, SEC53, RPL9B, SEH1, RSC4, CDC8, NTF2, SNU13, SET6, UFE1, ATG15, SEC4,
TRE1, RPC40, GEP3, PAC11, YPI1, YAE1, TPM2, URB1, GTR1, SCS2, SIL1, MGR3, INO2, NIF3, DAT1, PGS1, PTP3, IST2, RSM24, MPS2, SYG1, SME1, TRM8, RPF1, WSC2,
CDC27, DBF2, CDC4, MUP3, KIN1, AAN1, NOP53, NOC3, HXT8, RRP36, BRO1, RPB7, ATP4, ORC4, VLD1, CBP2, TPT1, PSD1, DYS1, STH1, DBP9, YFL051C, SWI4, BRX1, SKI3,
YER187W, RPL33B, PSP2, RPO21, EMP47, TEL2, SRB6, UBP3, RPL20A, YET3, SHH4, RNA14, PRE5, SSZ1, UTP21, MDM32, DAK1, FLC2, SRB7, RPL16A, SCT1, CDC12, TCB1, ATG22, SHY1,
IMD4, RPT1, AGP1, TRP2, RIO1, GPN3, PDH1, MME1, IPL1, YDR341C, RUD3, CAN1, HOS3, DAL2, MIX17, MDM10, GPI1, RQT4, YGR146C-A, CKB1, ERR3, NPR3, VPS1, SEC6, RBG1,
RRN6, STI1, PTC4, TIM17, YHR112C, VPS17, VPH2, CCH1, STU2, TOM71, ACO1, ASC1, VPS71, TDA9, ILT1, SEO1, SED1, IDI1, COX13, FSH3, MET18, SMC4, OST3, VMA6, CAJ1,
RPL14A, ARP8, CDC28, FCF2, RPS29B, STP22, TAX4, RPC17, SUA5, STR3, ECM29, LTO1, ACS1, VMA7, PRM10, SNQ2, CNE1, PHO89, YPL108W, GPI12, POX1, SWC4, MET10, HSP150, ECM16,
TEC1, SOG2, RRP46, SHQ1, UTR2, TRP1, MSA1, RGP1, MRP35, MGR2, SEC26, ATP14, UBC6, RSM18, OLA1, DBP7, RRN7, TAD3, ATG14, LYS20, HIS1, VPS60
